AA-58-BW57_0.01uM
Homo sapiens, Harmonizome dataset NIBR DRUG-seq U2OS MoA Box Gene Expression Profiles

Dose=0.01uM, Niguldipine, Adrenergic receptor modulator;Calcium Channel Blockers targeting ADRA1B, CACNA1I, CACNA1H, CACNA1G (Novartis, 1236)

Link: https://pubchem.ncbi.nlm.nih.gov/compound/1236
Set type: drug perturbation
Association: gene-drug perturbation associations by differential expression of gene following drug perturbation
Measurement: gene expression by RNA-seq

Increased expression (10):
- APRT (adenine phosphoribosyltransferase)
- TRMT112 (tRNA methyltransferase activator subunit 11-2)
- MYL2 (myosin light chain 2)
- ERVW-1 (endogenous retrovirus group W member 1, envelope)
- ELOB (elongin B)
- KRT18 (keratin 18)
- PPDPF (pancreatic progenitor cell differentiation and proliferation factor)
- GLS2 (glutaminase 2)
- TNNT1 (troponin T1, slow skeletal type)
- FADS2 (fatty acid desaturase 2)

Decreased expression (4):
ACTN1, SCO2, SEMA4C, GNPNAT1
